Organism: Homo sapiens
Source: Enrichr library LINCS L1000 Chem Pert
Set type: genes differentially expressed after treatment with a drug or compound
Resource: https://clue.io/

Up-regulated or higher (114):
- AAK1 (AP2 associated kinase 1)
- ABR (ABR activator of RhoGEF and GTPase)
- ACO2 (aconitase 2)
- AGPAT5 (1-acylglycerol-3-phosphate O-acyltransferase 5)
- ALDH7A1 (aldehyde dehydrogenase 7 family member A1)
- ANKRA2 (ankyrin repeat family A member 2)
- ANKRD17 (ankyrin repeat domain 17)
- ANP32A (acidic nuclear phosphoprotein 32 family member A)
- APEH (acylaminoacyl-peptide hydrolase)
- APMAP (adipocyte plasma membrane associated protein)
- ARG2 (arginase 2)
- ARID4B (AT-rich interaction domain 4B)
- ASRGL1 (asparaginase and isoaspartyl peptidase 1)
- ATOSB (atos homolog B)
- ATP2C1 (ATPase secretory pathway Ca2+ transporting 1)
- ATP6V1E1 (ATPase H+ transporting V1 subunit E1)
- AURKA (aurora kinase A)
- BCL7C (BAF chromatin remodeling complex subunit BCL7C)
- BMAL1 (basic helix-loop-helix ARNT like 1)
- C1orf116 (chromosome 1 open reading frame 116)
- C5 (complement C5)
- CA14 (carbonic anhydrase 14)
- CAPN10 (calpain 10)
- CBFA2T2 (CBFA2/RUNX1 partner transcriptional co-repressor 2)
- CBLL1 (Cbl proto-oncogene like 1)
- CCL25 (C-C motif chemokine ligand 25)
- CCND2 (cyclin D2)
- CDC14B (cell division cycle 14B)
- CDH3 (cadherin 3)
- CEMIP2 (cell migration inducing hyaluronidase 2)
- CEP104 (centrosomal protein 104)
- CLN8 (CLN8 transmembrane ER and ERGIC protein)
- CREBBP (CREB binding lysine acetyltransferase)
- CTRB2 (chymotrypsinogen B2)
- DYRK1B (dual specificity tyrosine phosphorylation regulated kinase 1B)
- DYRK2 (dual specificity tyrosine phosphorylation regulated kinase 2)
- DYSF (dysferlin)
- EDA (ectodysplasin A)
- EI24 (EI24 autophagy associated transmembrane protein)
- ELF5 (E74 like ETS transcription factor 5)
- ELK1 (ETS transcription factor ELK1)
- ENPP1 (ectonucleotide pyrophosphatase/phosphodiesterase 1)
- FAIM (Fas apoptotic inhibitory molecule)
- FAM174C (family with sequence similarity 174 member C)
- FBXL12 (F-box and leucine rich repeat protein 12)
- FBXO9 (F-box protein 9)
- FCGR2A (Fc gamma receptor IIa)
- FSCN1 (fascin actin-bundling protein 1)
- GADD45A (growth arrest and DNA damage inducible alpha)
- GALNT3 (polypeptide N-acetylgalactosaminyltransferase 3)
- GCG (glucagon)
- GYS1 (glycogen synthase 1)
- GZMA (granzyme A)
- H2BC4 (H2B clustered histone 4)
- HAX1 (HCLS1 associated protein X-1)
- HDC (histidine decarboxylase)
- HIGD1B (HIG1 hypoxia inducible domain family member 1B)
- HK1 (hexokinase 1)
- HLA-DRA (major histocompatibility complex, class II, DR alpha)
- HNRNPL (heterogeneous nuclear ribonucleoprotein L)
- HUNK (hormonally up-regulated Neu-associated kinase)
- HUS1 (HUS1 checkpoint clamp component)
- IFNA2 (interferon alpha 2)
- IL22RA1 (interleukin 22 receptor subunit alpha 1)
- INKA2 (inka box actin regulator 2)
- KBTBD2 (kelch repeat and BTB domain containing 2)
- KIAA0753 (KIAA0753)
- KRT16 (keratin 16)
- LSM14A (LSM14A mRNA processing body assembly factor)
- MAP3K7 (mitogen-activated protein kinase kinase kinase 7)
- MFF (mitochondrial fission factor)
- MNAT1 (MNAT1 component of CDK activating kinase)
- MSX1 (msh homeobox 1)
- NALF2 (NALCN channel auxiliary factor 2)
- NQO2 (N-ribosyldihydronicotinamide:quinone dehydrogenase 2)
- NR0B1 (nuclear receptor subfamily 0 group B member 1)
- NR0B2 (nuclear receptor subfamily 0 group B member 2)
- NR1H2 (nuclear receptor subfamily 1 group H member 2)
- NTRK2 (neurotrophic receptor tyrosine kinase 2)
- ODAD2 (outer dynein arm docking complex subunit 2)
- ODR4 (odr-4 GPCR localization factor homolog)
- OGT (O-linked N-acetylglucosamine (GlcNAc) transferase)
- OSM (oncostatin M)
- OXA1L (OXA1L mitochondrial inner membrane insertase)
- P4HA2 (prolyl 4-hydroxylase subunit alpha 2)
- PGGT1B (protein geranylgeranyltransferase type I subunit beta)
- PNP (purine nucleoside phosphorylase)
- PODNL1 (podocan like 1)
- PPP2R5D (protein phosphatase 2 regulatory subunit B'delta)
- PRPSAP2 (phosphoribosyl pyrophosphate synthetase associated protein 2)
- PTPRJ (protein tyrosine phosphatase receptor type J)
- RAD50 (RAD50 double strand break repair protein)
- SHB (SH2 domain containing adaptor protein B)
- SHTN1 (shootin 1)
- SMYD3 (SET and MYND domain containing 3)
- SOX11 (SRY-box transcription factor 11)
- SOX4 (SRY-box transcription factor 4)
- STX1A (syntaxin 1A)
- SZRD1 (SUZ RNA binding domain containing 1)
- TAF1A (TATA-box binding protein associated factor, RNA polymerase I subunit A)
- TCF3 (transcription factor 3)
- TRAPPC3 (trafficking protein particle complex subunit 3)
- TRIM13 (tripartite motif containing 13)
- TRPM3 (transient receptor potential cation channel subfamily M member 3)
- UCP3 (uncoupling protein 3)
- VAPB (VAMP associated protein B and C)
- VCAM1 (vascular cell adhesion molecule 1)
- VWA7 (von Willebrand factor A domain containing 7)
- WASHC3 (WASH complex subunit 3)
- XPNPEP2 (X-prolyl aminopeptidase 2)
- ZNF783 (zinc finger protein 783)
- ZNHIT2 (zinc finger HIT-type containing 2)
- ZNHIT6 (zinc finger HIT-type containing 6)
- ZWINT (ZW10 interacting kinetochore protein)

Down-regulated or lower (46):
- CEP97 (centrosomal protein 97)
- CD320 (CD320 molecule)
- PTK2 (protein tyrosine kinase 2)
- GP2 (glycoprotein 2)
- SMARCC1 (SWI/SNF related BAF chromatin remodeling complex subunit C1)
- H3C12 (H3 clustered histone 12)
- CASP7 (caspase 7)
- CENPC (centromere protein C)
- ANK2 (ankyrin 2)
- ADCK2 (aarF domain containing kinase 2)
- OLFML2B (olfactomedin like 2B)
- CALM1 (calmodulin 1)
- ACSL1 (acyl-CoA synthetase long chain family member 1)
- BDH1 (3-hydroxybutyrate dehydrogenase 1)
- STX4 (syntaxin 4)
- KPLCE (KPRP N-terminal and LCE C-terminal like protein)
- NGRN (neugrin, neurite outgrowth associated)
- FMO2 (flavin containing dimethylaniline monoxygenase 2)
- ARTN (artemin)
- CDC16 (cell division cycle 16)
- EML3 (EMAP like 3)
- ATRX (ATRX chromatin remodeler)
- HFE (homeostatic iron regulator)
- NRAS (NRAS proto-oncogene, GTPase)
- CDH2 (cadherin 2)
- EDNRB (endothelin receptor type B)
- ATP5MJ (ATP synthase membrane subunit j)
- ERAL1 (Era like 12S mitochondrial rRNA chaperone 1)
- NTRK2 (neurotrophic receptor tyrosine kinase 2)
- DST (dystonin)
- DMC1 (DNA meiotic recombinase 1)
- EPHX2 (epoxide hydrolase 2)
- AKR1B1 (aldo-keto reductase family 1 member B)
- NCK2 (NCK adaptor protein 2)
- SLC35F6 (solute carrier family 35 member F6)
- LMX1B (LIM homeobox transcription factor 1 beta)
- SPDL1 (spindle apparatus coiled-coil protein 1)
- CCND3 (cyclin D3)
- ACAA1 (acetyl-CoA acyltransferase 1)
- IKBKB (inhibitor of nuclear factor kappa B kinase subunit beta)
- TASOR2 (transcription activation suppressor family member 2)
- CORIN (corin, serine peptidase)
- BBS7 (Bardet-Biedl syndrome 7)
- ACKR1 (atypical chemokine receptor 1 (Duffy blood group))
- COG7 (component of oligomeric golgi complex 7)
- XBP1 (X-box binding protein 1)

Set: CPC006 PL21 6H-tyrphostin ag 1478-56.78
